# GSE154649 DOXY 4-5Hrs DUX4 Hs AMLCells

Organism: Homo sapiens
Source: Enrichr library Diabetes Perturbations GEO 2022
Set type: genes differentially expressed in disease samples or models against controls
Resource: https://appyters.maayanlab.cloud/#/Gene_Expression_T2D_Signatures

Up-regulated or higher (228):
EIF3CL RPS6KA1 LZTS2 S100A4 BDH1 CIC HYLS1 VASH2 MAPT PER1 BTG2 KNTC1 SDC4 SUOX ATE1 SERTAD3 PLEC SAMD11 ZNF675 BGLAP CDC42EP2 CHURC1-FNTB LHX1 HES4 KDM8
COG4 LRFN3 ZNF414 ID3 JUNB MBOAT7 TMEM121 UBR2 ZFP30 TRIM59 RTN4RL2 IL6ST C1S GATM GNB3 ZNF70 DDHD1 ARHGAP6 CDK13 ITGA7 EHBP1L1 BCL3 NT5M ASAH2 NAB2
CD101 CCND1 FAM78A USH1G ACHE OAS3 COLGALT2 DNAJC25-GNG10 PHLDA2 ARRDC2 TUBGCP3 CDH6 THAP5 AJUBA SLCO3A1 BMP1 SLC38A12 SYPL1 IFI6 PREX2 ZNF710 WNT5A ZHX2 FCHSD1 PPP1R3D
SEMA6B FAM107A CHST10 KCNK15 ST3GAL1 CBARP BBC3 PLEKHG5 CAPN7 SEMA6D SH2D3A ZNF764 TRIM72 SATB1 IREB2 EPB41L4B WDR73 CHST3 PYURF S100A16 RNF24 PXDC1 CHUK TBC1D3I FBXO2
ATP6V1C2 ARHGAP27 NRIP1 GPR173 OSGIN1 PPP1R12B TRADD TCIRG1 SLCO4A1 CKMT1B JAG2 MYO19 VASP CD46 SKIL SLC45A4 PC PIP5K1C OLIG2 SLC36A4 ALKBH4 NOL4L MECOM RTTN SCIN
CLCN4 CGB1 ESRRB KBTBD6 EEIG1 SMPD2 OTUD6B RASA2 TGM2 LRFN4 TC2N CDK6 RAB43 RIPK1 TPGS1 ABHD6 GORAB UBTF TRIM3 PLEKHO1 ID1 PRIMA1 TTC39B LYSMD1 DCK
ZCCHC14 MSRA PPARGC1B TBX1 EFNA4 TBX2 CALML4 ZNF136 YBEY LRP2 CHD6 RTN4RL1 CABYR FAN1 SLC15A2 HLA-DOB LDB3 ZEB2 CCDC170 FAM13B TTK FAM131A ZNF527 PPP1R10 ZNF708
NOX4 TP53INP2 WIPI1 ZNRF2 VIL1 HSPA1L ABHD16A SCP2 SLC22A17 ZNF398 DLG3 RASSF7 TTPAL MSX2 GZF1 NLRP1 ZC3H8 MAPK7 SLC41A3 LINGO1 TBC1D17 LMF1 GPSM1 APPL2 B3GALNT2
RARG CNRIP1 THAP8 PLA2R1 PTPRJ PAQR3 RET GATA5 EHD2 HOXC6 EVA1B ZNF48 PAX2 CHID1 RHOF PLEKHG2 TMEM263 TIRAP BIVM CNTD1 TUBGCP4 HES7 CCR4 VARS2 GADD45G
LMNTD2 SPSB1 GAB1

Study: GSE154649
